Organism: Homo sapiens
Source: Enrichr library LINCS L1000 Chem Pert
Set type: genes differentially expressed after treatment with a drug or compound
Resource: https://clue.io/

Up-regulated or higher (151):
HNRNPH3, ARHGAP22, CNMD, HLA-F-AS1, EI24, LDLRAP1, PTPRO, FERMT2, B3GALT2, CAPN10, ESR1, CLEC4A, ATP1A1, KIF5C, IFNW1, CRISP1, DPM2, ITSN1, CNKSR1, PMPCA, ADH5, ST3GAL6, EPS8, EHD1, GOLGA1,
CTSB, NPBWR2, EDEM3, ATXN2L, NR3C1, AKR1C2, CLN8, DLGAP4, CAPN9, AHCY, GREM1, ANK1, SLC5A6, FRYL, KCNJ3, ITGB3, BHMT2, ATXN10, ESD, PIP4K2A, MIA2, AOX1, CMAS, POGLUT2, HUNK,
CEP68, ITGA2B, DNMT3L, CRIM1, ARID1A, NR2F6, DDX31, APOE, CEP72, IQGAP1, NUBPL, DST, ATF5, CTAGE11P, IQCC, ENSA, TTC23, MGRN1, ADAR, COPS7B, DCAF6, ASAP1, DTX2, AP1S1, SDHAF3,
PTK2B, PIN1P1, LAMB4, PMP22, LEPR, HDAC6, NEU2, CALU, VPS26C, ANKRA2, GCAT, NPAS2, PHGDH, LHFPL6, CAPRIN1, PTPRC, ARHGAP35, CLDN18, TLE6, ADCYAP1, AHCYL2, DLEC1, PTPN12, FEZ2, SRCAP,
CCDC144A, ALDH3A2, ATP6V1F, GTF2F1, ATP2B1, APEH, BLVRB, CASQ1, KCTD14, GK, LMF2, RENBP, CLCN7, NOS3, GFAP, DPT, UGT8, NOP14-AS1, CA4, PRKX, H2AX, GRIK1, CFH, PLS1, PPP2R5D,
CEBPD, ATF1, BAHCC1, RRAGA, GTF2H3, ABI2, ETV2, ACTG1, ARHGAP19, L1CAM, OR2B2, CCND1, FZD3, EN1, PNLIPRP2, TANC2, ATN1, DKK3, PKP3, AMDHD2, POP4, RARB, ELK1, CORO1A, OAT,
GRK6

Down-regulated or lower (84):
- RUVBL1 (RuvB like AAA ATPase 1)
- OXCT1 (3-oxoacid CoA-transferase 1)
- ACTR5 (actin related protein 5)
- SRC (SRC proto-oncogene, non-receptor tyrosine kinase)
- ELF5 (E74 like ETS transcription factor 5)
- DDX3X (DEAD-box helicase 3 X-linked)
- CR2 (complement C3d receptor 2)
- TRAM2 (translocation associated membrane protein 2)
- DUSP4 (dual specificity phosphatase 4)
- FUT2 (fucosyltransferase 2 (H blood group))
- PRPF31 (pre-mRNA processing factor 31)
- FAM13A (family with sequence similarity 13 member A)
- MYBL2 (MYB proto-oncogene like 2)
- ASGR2 (asialoglycoprotein receptor 2)
- LPGAT1 (lysophosphatidylglycerol acyltransferase 1)
- TOP2A (DNA topoisomerase II alpha)
- C2CD2 (C2 calcium dependent domain containing 2)
- STAT5B (signal transducer and activator of transcription 5B)
- AMD1 (adenosylmethionine decarboxylase 1)
- ZC2HC1C (zinc finger C2HC-type containing 1C)
- DDT (D-dopachrome tautomerase)
- CYP1A1 (cytochrome P450 family 1 subfamily A member 1)
- TIMM17B (translocase of inner mitochondrial membrane 17B)
- DSCC1 (DNA replication and sister chromatid cohesion 1)
- DMAC2L (distal membrane arm assembly component 2 like)
- DDOST (dolichyl-diphosphooligosaccharide--protein glycosyltransferase non-catalytic subunit)
- RAB11B (RAB11B, member RAS oncogene family)
- RNF128 (ring finger protein 128)
- GUCY1A2 (guanylate cyclase 1 soluble subunit alpha 2)
- CAMK2G (calcium/calmodulin dependent protein kinase II gamma)
- COX5B (cytochrome c oxidase subunit 5B)
- DDX19A (DEAD-box helicase 19A)
- PLEKHM1 (pleckstrin homology and RUN domain containing M1)
- APOBEC3G (apolipoprotein B mRNA editing enzyme catalytic subunit 3G)
- GABRG2 (gamma-aminobutyric acid type A receptor subunit gamma2)
- ADGRE3 (adhesion G protein-coupled receptor E3)
- ARIH2 (ariadne RBR E3 ubiquitin protein ligase 2)
- HLA-DMA (major histocompatibility complex, class II, DM alpha)
- BMP7 (bone morphogenetic protein 7)
- ABCF1 (ATP binding cassette subfamily F member 1)
- BRCA2 (BRCA2 DNA repair associated)
- OPLAH (5-oxoprolinase, ATP-hydrolysing)
- MYCBP (MYC binding protein)
- NIPSNAP2 (nipsnap homolog 2)
- HILPDA (hypoxia inducible lipid droplet associated)
- PRR15L (proline rich 15 like)
- SH3BP5 (SH3 domain binding protein 5)
- PSMA7 (proteasome 20S subunit alpha 7)
- CNOT4 (CCR4-NOT transcription complex subunit 4)
- C22orf31 (chromosome 22 open reading frame 31)
- CDK5RAP3 (CDK5 regulatory subunit associated protein 3)
- LYRM1 (LYR motif containing 1)
- DEGS1 (delta 4-desaturase, sphingolipid 1)
- LINC01565 (long independently transcribed non-coding RNA 1565)
- MYO1F (myosin IF)
- TMEM242 (transmembrane protein 242)
- FBN1 (fibrillin 1)
- FER1L4 (fer-1 like family member 4 (pseudogene))
- ANXA2 (annexin A2)
- ARHGAP25 (Rho GTPase activating protein 25)
- GPR161 (G protein-coupled receptor 161)
- FOLH1 (folate hydrolase 1)
- CINP (cyclin dependent kinase 2 interacting protein)
- BRD4 (bromodomain containing 4)
- FZD7 (frizzled class receptor 7)
- IKBKE (inhibitor of nuclear factor kappa B kinase subunit epsilon)
- TSPAN4 (tetraspanin 4)
- F2R (coagulation factor II thrombin receptor)
- GPX7 (glutathione peroxidase 7)
- AGTR1 (angiotensin II receptor type 1)
- NRAS (NRAS proto-oncogene, GTPase)
- BMP1 (bone morphogenetic protein 1)
- CIAO3 (cytosolic iron-sulfur assembly component 3)
- ARL1 (ARF like GTPase 1)
- C7 (complement C7)
- APOC4 (apolipoprotein C4)
- GAA (alpha glucosidase)
- ADCY2 (adenylate cyclase 2)
- GMIP (GEM interacting protein)
- POLD4 (DNA polymerase delta 4, accessory subunit)
- EED (embryonic ectoderm development)
- REEP4 (receptor accessory protein 4)
- CDKN1C (cyclin dependent kinase inhibitor 1C)
- GNPDA1 (glucosamine-6-phosphate deaminase 1)

Gene list: CPC020 PC3 24H-BRD-K53308430-10.0
